GSE135350 2 V 6 DEXAMETHASONE HUMAN
Homo sapiens, Enrichr library RummaGEO DrugPerturbations 2025

Study: GSE135350
Set type: genes differentially expressed after treatment with a drug or compound
Resource: https://rummageo.com/

Up-regulated or higher (404):
CD8B, ZBTB20, ZNF436, CHMP2A, RPSA, H4C15, STK4, IL7R, SNX6, RASAL3, ZBED3, SLC25A46, SENP7, SMPD3, CCNL2, CACNA1D, RPL37A, YPEL1, EOMES, P2RX5, SLC5A10, ARLN, NR3C1, CAPSL, RPS2,
RPL19, RIPOR2, YPEL5, MMP24OS, RPS21, RPS10-NUDT3, ERO1B, AGAP2, ASXL2, OXA1L, AKNA, NOTCH3, ITGA6, PAXIP1, STAT2, RPL31, RPS5, EIF3F, CASP8, C1orf74, BIVM, FBF1, CEP126, CCDC32, ZNF506,
RPL32, KCNJ11, PORCN, HDAC7, ACSF3, ARPP21, CLMN, INSIG1, PSD4, EPC1, SEMA4D, SH3TC1, DOCK5, RABAC1, EEF2, NIPAL3, PLEKHH2, CROCC, RPL28, HTR5A, PIP4K2A, RPS4X, RPL37, RPS12, HIPK1,
COX7C, CLK4, NPIPA3, TMC8, GABARAP, RPS14, KLHL24, PPP1CB, NOTCH2NLB, SRP14, SH3GL3, CRIM1, RPLP1, EIF3L, RPL18, RPS19, KIF21A, HACD4, ZKSCAN1, SDCCAG8, RPL27A, GCSAM, MORC1, RHBDD1, MSL3,
RPL35A, AKAP9, UCP2, BEX2, FBXO32, TEPSIN, IGF2R, OGT, PINK1, PSEN1, RPLP2, CALCOCO1, SYNGAP1, GLRX, DDIT4, RPL13A, ABCB9, SLC18B1, GRAP2, RPS27, RPS23, OR10A2, NPEPL1, MRNIP, RPS15A,
CHRNA3, CR2, PHF20L1, NPAS2, COL4A4, NCKAP1L, LDLRAD4, RPL7, RPS24, IGBP1, ZMAT1, PTCRA, LPAR2, CELF2, BCL6, RCSD1, PBXIP1, ASCC1, UTRN, TRO, LMTK1, C3orf52, HNRNPA1, BMF, EFNB2,
ATAD2B, FKBP5, VIPR2, DGLUCY, ACOX1, PLXNA1, NRIP3, OSBPL1A, RPL10A, AK9, HEY1, AKAP13, PNRC1, TPT1, MXD4, USP53, NDUFB1, ISG20, NHSL1, RPL11, PTPRC, DDX17, UROD, BLVRA, CXCR4,
RPS18, DECR1, RPS16, ARMC9, TM2D1, QTGAL, MXD1, TMC6, YIPF3, CTNS, ADAM10, INPP5D, CREBRF, PLB1, CAMKK1, KIF3C, RORC, APBB3, SRPK2, PCDHGA8, CXXC4, CFTR, MSI2, NOP53, SPMIP5,
PARVB, SP100, MDM4, RPL36A-HNRNPH2, PRR5, C6orf52, MYL6, RPS28, PIK3R1, NINJ2, DCLK3, FSTL4, COX6C, TNRC6B, ATP2B4, NFKBIA, RPL23, RPL5, BCL9L, CORO1C, JAK1, GLUL, EFHC1, BTG1, ICA1,
ZMIZ2, ZNF546, CXCR5, FAM9B, UBA52, PRAM1, SEPSECS, BDH2, RAG2, AACS, TRPM4, AUTS2, SMIM14, TAMALIN, CERK, WASHC2C, GOLGA8N, RPAP2, RPL15, RPL17-C18orf32, RPLP0, HIPK2, BRWD1, BEX3, RPS19BP1,
GREB1L, DENND1C, ZFP36L2, THRA, LACC1, SPATA13, RPL3, TBCD, BIRC3, SLC6A20, KLF13, SLC35E2B, TTLL11, IKZF1, UBE2H, EVI5, QARS1, PTPRD, ARHGEF7, RASA4, PIERCE2, ARGLU1, GASK1A, RNF138, PFKFB2,
RPS20, TNRC6C, CYTIP, LYST, RACK1, VPS39, ANAPC16, TMEM108, CHD6, EPHX2, MIDN, BTG2, SYNPO2L, GLCCI1, UBASH3B, RPL9, ERMARD, EPM2AIP1, YPEL2, CDRT4, SNX29, RPL36A, RPS27A, RPL26, CACNA1C,
DLEC1, STK36, YPEL4, SOX4, TIRAP, ADAMTS17, CD55, ATG4B, RHOBTB3, BAZ2B, MPPE1, ATOSA, KDM4B, MYO1A, MATCAP1, SLFN5, PRMT7, SLC9A9, BOD1L1, FOXC1, ALS2, SLC24A5, NPC2, LEF1, CYFIP1,
OR10R2, GABBR1, GOLGA8B, PNPLA8, ITGAE, ZFPM1, ERAP2, ARHGEF18, LCT, RPL4, KMT2E, UVSSA, RESF1, CD8A, CYP2U1, TAX1BP3, TBL1X, EEF1G, ZNF337, FBLN2, NCBP3, RUBCNL, STAT5B, ABCC5, RPS11,
ZFP36L1, DCAF5, ZNF189, KDM7A, RNF217, PIGB, ITPR2, WBP1, DIP2C, RPL39, EEF1A1, TRANK1, TMEM100, WSB1, BORCS7, GOLGB1, MRPL13, CCS, IQCN, RPS29, RPS6, NBR1, TAGLN, MAP3K10, SRSF10,
FRAT1, COG5, ARSA, RFXANK, RAB5B, SLC15A2, RORA, DDX5, SLC25A3, TSC22D3, CIAPIN1, DYNC1H1, FYN, P2RX1, RPL34, ZNF660, UQCRB, DMAC1, TIAM2, WBP1L, AKAP17A, TMT1A, IRS1, ARMCX3, SMAP2,
BAIAP2, PDCD4, CCDC7, ATP5F1E

Down-regulated or lower (791):
ABCE1, ABT1, ACACA, ACBD6, ACOD1, ACTG1, ACTN1, ACTN4, ADNP2, AGPAT5, AHCTF1, AK2, AK6, AKAP12, ALYREF, ANKRD36, ANLN, ANP32B, ANP32E, ANXA1, ARHGAP11A, ARL4C, ARMC1, ARPC5L, ASPM,
ATAD2, ATAD5, ATP1B3, ATP2A2, AUNIP, AURKA, B2M, BAG5, BAZ1B, BCCIP, BCL2, BCLAF1, BIRC5, BLM, BMP4, BMS1, BOLA2-SMG1P6, BORA, BRCA1, BRCA2, BRD4, BRI3BP, BRIP1, BRIX1, BSN,
BUB1, BUB3, BUD13, C1QBP, C21orf58, C4orf36, C9orf40, CAB39L, CACYBP, CALM2, CALML4, CALR, CANX, CARHSP1, CATSPERZ, CBX1, CBX3, CBX5, CCDC18, CCDC34, CCDC47, CCDC59, CCNA2, CCNB1, CCP110,
CCT2, CCT4, CCT5, CCT6A, CD82, CDC25A, CDC27, CDC45, CDC5L, CDC6, CDC7, CDCA2, CDCA4, CDCA5, CDCA7, CDCA7L, CDCA8, CDK1, CDK2, CDK4, CDK5RAP2, CDKN3, CDT1, CEBPZ, CELF1,
CENPA, CENPE, CENPF, CENPH, CENPK, CENPO, CENPQ, CENPS-CORT, CENPU, CENPW, CEP135, CEP152, CEP55, CEP57, CEP78, CERS2, CETN3, CHAF1A, CHCHD3, CHEK1, CHI3L2, CHID1, CHML, CHORDC1, CIMIP2A,
CIP2A, CKAP2, CKAP2L, CKLF, CLSPN, CMSS1, CNBP, CNN3, COPS3, COX16, COX17, CPAP, CSDE1, CSE1L, CT45A10, CTPS1, CWC15, CYB5A, CYCS, CYRIB, DAZAP1, DBF4, DCTPP1, DDA1, DDX11,
DDX18, DDX51, DDX56, DEK, DENR, DEPDC1, DFFA, DHDDS, DHFR, DHX9, DIAPH3, DKC1, DLGAP5, DNAJA1, DNAJA2, DNAJB6, DNAJC2, DNAJC5, DNAJC9, DNMT1, DNTTIP2, DSCC1, DSN1, DTL, DTNA,
DUS3L, DUT, DYNC2I2, E2F1, E2F2, E2F3, E2F7, E2F8, EBNA1BP2, ECHDC1, ECPAS, EEF1E1, EIF1AX, EIF2AK2, EIF2S1, EIF2S2, EIF3A, EIF3CL, EIF3J, EIF4A1, EIF4A3, EIF4G1, EIF5, EIF5AL1, EIF5B,
ELOVL4, EMC8, EME1, ENAH, ENO1, ENOSF1, ERGIC2, ESCO2, ESF1, EXO1, EXOSC2, EXOSC8, EXOSC9, EZH2, FABP5, FAF1, FAM111B, FAM161A, FANCA, FANCB, FANCD2, FANCI, FARSA, FBXO11, FBXO43,
FBXO5, FEN1, FERMT2, FKBP11, FKBP4, FTH1, FUBP1, FUBP3, FXYD2, GABRB2, GADD45GIP1, GARS1, GATA3, GCH1, GFPT1, GGCT, GINS2, GLO1, GMNN, GMPS, GNL2, GNL3, GPANK1, GPATCH4, GPR65,
GRPEL1, GRWD1, GSPT1, GTF2H2, GTF3A, GTPBP4, GTSE1, H1-2, H1-4, H1-5, H2AC19, H2AZ1, H2AZ2, H3C7, H4C15, HAT1, HAUS6, HDGF, HDLBP, HELLS, HIRA, HJURP, HLTF, HMGA1, HMGB1,
HMGB2, HMGN1, HMGN2, HMGN5, HMMR, HNRNPA0, HNRNPA2B1, HNRNPA3, HNRNPAB, HNRNPC, HNRNPD, HNRNPDL, HNRNPF, HNRNPH3, HNRNPK, HNRNPM, HNRNPR, HNRNPU, HNRNPUL2, HS6ST1, HSP90AA1, HSP90AB1, HSP90B1, HSPA1L, HSPA8,
HSPA9, HSPD1, HSPE1, HSPH1, HTATSF1, HYPK, IARS1, IDH3A, IER5, ILF2, ILF3, INIP, INTS13, IPO7, IRF1, IRX5, ISOC1, ITFG2, ITGA4, ITGA7, ITGB3BP, ITPRIPL1, JADE1, JPT1, JPT2,
KDELR2, KHSRP, KIF11, KIF14, KIF15, KIF18B, KIF20B, KIF2A, KIF2C, KIF4A, KIF5B, KLHL23, KMT2A, KMT5A, KNL1, KNOP1, KNTC1, KPNA2, KPNA3, KPNA4, KPNB1, KTN1, LARP1, LBR, LCOR,
LDHA, LDLR, LIN9, LMAN1, LMNB1, LNPK, LRIF1, LRP8, LRRC20, LRRC37A3, LRRC41, LRRC58, LRRC59, LRRFIP1, LSM3, LSM4, LSM7, LTV1, LUC7L2, LYAR, LZIC, MACROH2A1, MAD2L1, MAD2L2, MAGOHB,
MANF, MAP3K20, MAPK6, MARS2, MATR3, MBD4, MBOAT2, MCM10, MCM3, MCM4, MCM5, MCM6, MCM7, MCM8, MCMBP, MCUB, MCUR1, MDC1, MEA1, MELK, METAP2, METTL16, METTL4, MICOS10, MIS18A,
MIS18BP1, MKI67, MKRN2, MLXIPL, MMS22L, MNAT1, MND1, MORF4L1, MPHOSPH6, MRPL1, MRPL11, MRPL14, MRPL3, MRPL39, MRPL40, MRPL47, MRPL51, MRPS18C, MRTO4, MSH6, MT2A, MTDH, MTHFD1, MTHFD2, MTX2,
MXD3, MYBL1, MYBL2, MYH10, MYO19, MZT1, NAA15, NAA50, NASP, NCAPG, NCAPG2, NCAPH, NCAPH2, NCOA5, NDC80, NDUFAF4, NDUFB9, NEIL3, NEK2, NIFK, NME1, NMI, NOL7, NOLC1, NOM1,
NOP56, NOP58, NOSTRIN, NOTCH2NLC, NPM1, NPPC, NPR2, NQO1, NRARP, NRM, NSD2, NSFL1C, NSUN5, NUCB2, NUCKS1, NUDC, NUDT21, NUF2, NUP107, NUP155, NUP205, NUP35, NUP93, NUSAP1, NUTF2,
OAZ1, PA2G4, PABPC1, PABPC4, PABPN1, PAICS, PAK1IP1, PAQR4, PARP1, PBK, PBRM1, PCGF5, PCLAF, PCNA, PCNT, PDIA3, PDIA4, PDIA6, PDSS1, PELP1, PEMT, PGAM4, PGK1, PGP, PHIP,
PHYKPL, PIGL, PKN2, PMAIP1, PMEPA1, PNN, POLA1, POLD1, POLD3, POLE3, POLK, POLR1F, POLR2E, POLR2F, POLR2J, POLR3K, POM121, POMP, POTEF, PPIA, PPIE, PPIF, PPIG, PPP1R14C, PPP1R9B,
PPP2CA, PPRC1, PPTC7, PRC1, PRDX1, PRELID1, PRIM1, PRIM2, PRKAR2B, PRKCZ, PRKDC, PRMT1, PRPF19, PRPF38B, PRPF40A, PRPF8, PRR11, PSIP1, PSMA4, PSMA5, PSMA7, PSMB2, PSMC1, PSMC4, PSMD1,
PSMD11, PSMD12, PSMG1, PTBP1, PTGDR2, PTGES3, PTMA, PTS, PUM3, PURA, PWP1, PYCR1, RAB33B, RABL6, RAD18, RAD21, RAD23A, RAD23B, RAD51, RAD51AP1, RAD51C, RAI1, RAN, RANBP1, RANGAP1,
RASSF3, RBBP7, RBBP8, RBFA, RBL1, RBM17, RBM28, RBM8A, RCC1, REL, RFC2, RFC3, RFC5, RHEB, RIOK1, RMI1, RNASE1, RNASEH1, RNASEH2A, RNASEH2B, RNF126, ROCK2, RPA3, RPAP3, RPF2,
RPL23A, RPN2, RPP30, RPS26, RPSA2, RRM1, RRM2, RRP15, RRP7A, RSL1D1, RUMY1, RUNX3, SACS, SAE1, SAMD11, SASS6, SDHB, SEPTIN11, SEPTIN6, SEPTIN7, SERBP1, SET, SETBP1, SETD3, SF1,
SF3A3, SF3B2, SFPQ, SFXN1, SFXN4, SGO1, SGO2, SHCBP1, SHMT1, SHQ1, SKA2, SKA3, SLBP, SLC16A1, SLC19A1, SLC20A1, SLC25A11, SLC25A19, SLC25A21, SLC25A33, SLC39A8, SLC7A1, SLCO1B1, SLIRP, SMC1A,
SMC3, SMC4, SMCHD1, SNRNP27, SNRNP48, SNRPC, SNRPD2, SNRPD3, SNRPF, SNRPG, SNU13, SNX5, SNX8, SOAT2, SOD1, SPC25, SPCS2, SPDL1, SQLE, SREK1IP1, SRP72, SRRM1, SRRT, SRSF1, SRSF2,
SRSF3, SRSF7, SSB, SSBP3, SSRP1, ST13, STAG2, STMN1, SUGT1, SUMO2, SUPT16H, SUZ12, SVIP, SYNC, SYNCRIP, TACC1, TACC3, TARDBP, TARP, TBCA, TCEAL9, TCERG1, TCF19, TCOF1, TCP1,
TEDC1, TESMIN, TEX30, TFAM, TFDP1, TFDP2, TFRC, TIMELESS, TIMM13, TIMM50, TIPIN, TKT, TLE3, TMA16, TMEM158, TMEM17, TMEM18, TMEM97, TMPO, TMSB4X, TMX1, TNPO1, TOMM22, TOP2A, TOPBP1,
TPI1, TPM3, TPX2, TRA2B, TRAP1, TRAPPC3L, TRIP13, TRMT112, TRMT6, TSR1, TTC7A, TTF2, TTK, TUBA1C, TUBB, TUBB6, TXLNG, TXNRD1, TYMS, U2SURP, UBE2A, UBE2D2, UBE2I, UBE2S, UBE2T,
UBE2V2, UCHL5, UHRF1, URI1, USP1, USP37, UTP14C, UTP18, UTP23, UTP6, UXT, VANGL1, VBP1, VDAC1, VPS72, VRK1, WBP11, WDHD1, WDR43, WDR76, WDR77, WEE1, XPO1, XRCC2, XRCC5,
YARS1, YBX1, YEATS4, YRDC, YWHAB, YWHAE, YWHAH, YWHAQ, YWHAZ, YY1, ZCRB1, ZDHHC20, ZFP91, ZGRF1, ZWILCH, ZWINT
